Organism: Homo sapiens
Source: Harmonizome dataset Tahoe Therapeutics Tahoe 100M Perturbation Atlas
Set type: drug perturbation
Association: gene-drug perturbation associations by differential expression of gene following drug perturbation
Measurement: gene expression by RNA-seq

Increased expression (100):
- DST (dystonin)
- HSP90B1 (heat shock protein 90 beta family member 1)
- ERRFI1 (ERBB receptor feedback inhibitor 1)
- CANX (calnexin)
- SCD (stearoyl-CoA desaturase)
- MACF1 (microtubule actin crosslinking factor 1)
- HSPA5 (heat shock protein family A (Hsp70) member 5)
- TTC3 (tetratricopeptide repeat domain 3)
- CAPRIN2 (caprin family member 2)
- EZR (ezrin)
- CALR (calreticulin)
- TMSB4X (thymosin beta 4 X-linked)
- GBE1 (1,4-alpha-glucan branching enzyme 1)
- TXNIP (thioredoxin interacting protein)
- ITGB1 (integrin subunit beta 1)
- ENO1 (enolase 1)
- RUNX1 (RUNX family transcription factor 1)
- PSD3 (pleckstrin and Sec7 domain containing 3)
- MYOF (myoferlin)
- NFAT5 (nuclear factor of activated T cells 5)
- TRIO (trio Rho guanine nucleotide exchange factor)
- JUN (Jun proto-oncogene, AP-1 transcription factor subunit)
- WWTR1 (WW domain containing transcription regulator 1)
- HDLBP (high density lipoprotein binding protein)
- ARHGAP5 (Rho GTPase activating protein 5)
- BNIP3L (BCL2 interacting protein 3 like)
- P4HB (prolyl 4-hydroxylase subunit beta)
- GOLGB1 (golgin B1)
- CXCL8 (C-X-C motif chemokine ligand 8)
- SPAG9 (sperm associated antigen 9)
- SQSTM1 (sequestosome 1)
- SPTAN1 (spectrin alpha, non-erythrocytic 1)
- RPS12 (ribosomal protein S12)
- HOMER1 (homer scaffold protein 1)
- P4HA1 (prolyl 4-hydroxylase subunit alpha 1)
- LDHA (lactate dehydrogenase A)
- ZSWIM6 (zinc finger SWIM-type containing 6)
- HERC4 (HECT and RLD domain containing E3 ubiquitin protein ligase 4)
- EREG (epiregulin)
- EEF1A1 (eukaryotic translation elongation factor 1 alpha 1)
- HSP90AB1 (heat shock protein 90 alpha family class B member 1)
- BZW1 (basic leucine zipper and W2 domains 1)
- TXNRD1 (thioredoxin reductase 1)
- SMURF2 (SMAD specific E3 ubiquitin protein ligase 2)
- PPP1R15A (protein phosphatase 1 regulatory subunit 15A)
- CAMTA1 (calmodulin binding transcription activator 1)
- JMJD1C (jumonji domain containing 1C)
- SEC31A (SEC31 homolog A, COPII component)
- BIRC3 (baculoviral IAP repeat containing 3)
- SEC24A (SEC24 homolog A, COPII component)
- IQGAP1 (IQ motif containing GTPase activating protein 1)
- KCNMA1 (potassium calcium-activated channel subfamily M alpha 1)
- PDIA4 (protein disulfide isomerase family A member 4)
- RPS3 (ribosomal protein S3)
- AFF4 (ALF transcription elongation factor 4)
- BCAR3 (BCAR3 adaptor protein, NSP family member)
- OSBPL8 (oxysterol binding protein like 8)
- ASAP2 (ArfGAP with SH3 domain, ankyrin repeat and PH domain 2)
- HSPA8 (heat shock protein family A (Hsp70) member 8)
- HNRNPA2B1 (heterogeneous nuclear ribonucleoprotein A2/B1)
- CLTC (clathrin heavy chain)
- KLF6 (KLF transcription factor 6)
- ZBTB38 (zinc finger and BTB domain containing 38)
- RAP2B (RAP2B, member of RAS oncogene family)
- MINDY2 (MINDY lysine 48 deubiquitinase 2)
- RPL4 (ribosomal protein L4)
- GOLGA3 (golgin A3)
- ERC1 (ELKS/RAB6-interacting/CAST family member 1)
- RPL37 (ribosomal protein L37)
- APP (amyloid beta precursor protein)
- PLK2 (polo like kinase 2)
- SRRM2 (serine/arginine repetitive matrix 2)
- RPS8 (ribosomal protein S8)
- RPL37A (ribosomal protein L37a)
- LYST (lysosomal trafficking regulator)
- SND1 (staphylococcal nuclease and tudor domain containing 1)
- ESYT2 (extended synaptotagmin 2)
- UBC (ubiquitin C)
- MORF4L2 (mortality factor 4 like 2)
- RAPH1 (Ras association (RalGDS/AF-6) and pleckstrin homology domains 1)
- ANGPTL4 (angiopoietin like 4)
- HIVEP2 (HIVEP zinc finger 2)
- RPL31 (ribosomal protein L31)
- YWHAZ (tyrosine 3-monooxygenase/tryptophan 5-monooxygenase activation protein zeta)
- CAPN2 (calpain 2)
- RPL26 (ribosomal protein L26)
- TPT1 (tumor protein, translationally-controlled 1)
- FMNL2 (formin like 2)
- ASAP1 (ArfGAP with SH3 domain, ankyrin repeat and PH domain 1)
- MT1E (metallothionein 1E)
- DPYSL2 (dihydropyrimidinase like 2)
- CSNK1A1 (casein kinase 1 alpha 1)
- AHNAK (AHNAK nucleoprotein)
- EMP1 (epithelial membrane protein 1)
- EEF2 (eukaryotic translation elongation factor 2)
- TM4SF1 (transmembrane 4 L six family member 1)
- HOOK2 (hook microtubule tethering protein 2)
- SLK (STE20 like kinase)
- ZFAND3 (zinc finger AN1-type containing 3)
- GDI2 (GDP dissociation inhibitor 2)

Decreased expression (100):
- VIM (vimentin)
- GPRC5A (G protein-coupled receptor class C group 5 member A)
- PTMA (prothymosin alpha)
- CENPF (centromere protein F)
- IMMP2L (inner mitochondrial membrane peptidase subunit 2)
- SEMA3A (semaphorin 3A)
- IL1RAPL1 (interleukin 1 receptor accessory protein like 1)
- TOP2A (DNA topoisomerase II alpha)
- RAD51B (RAD51 paralog B)
- DLG1 (discs large MAGUK scaffold protein 1)
- SMC4 (structural maintenance of chromosomes 4)
- RIGI (RNA sensor RIG-I)
- NUCKS1 (nuclear casein kinase and cyclin dependent kinase substrate 1)
- DDX60L (DExD/H-box 60 like)
- TMSB10 (thymosin beta 10)
- TP63 (tumor protein p63)
- CADM2 (cell adhesion molecule 2)
- MKI67 (marker of proliferation Ki-67)
- DPH6 (diphthamine biosynthesis 6)
- SRGAP1 (SLIT-ROBO Rho GTPase activating protein 1)
- CFAP299 (cilia and flagella associated protein 299)
- ADGRG6 (adhesion G protein-coupled receptor G6)
- RASSF8 (Ras association domain family member 8)
- SRPK2 (SRSF protein kinase 2)
- RBM25 (RNA binding motif protein 25)
- DIAPH3 (diaphanous related formin 3)
- SRGN (serglycin)
- ZMYND8 (zinc finger MYND-type containing 8)
- SBF2 (SET binding factor 2)
- WARS1 (tryptophanyl-tRNA synthetase 1)
- MT2A (metallothionein 2A)
- PNPT1 (polyribonucleotide nucleotidyltransferase 1)
- TNFRSF6B (TNF receptor superfamily member 6b)
- ACTG1 (actin gamma 1)
- GCNT2 (glucosaminyl (N-acetyl) transferase 2 (I blood group))
- MIS18BP1 (MIS18 binding protein 1)
- RRM2 (ribonucleotide reductase regulatory subunit M2)
- XPO1 (exportin 1)
- BRWD1 (bromodomain and WD repeat domain containing 1)
- TTC28 (tetratricopeptide repeat domain 28)
- CALD1 (caldesmon 1)
- PNISR (PNN interacting serine and arginine rich protein)
- HP1BP3 (heterochromatin protein 1 binding protein 3)
- IFIT2 (interferon induced protein with tetratricopeptide repeats 2)
- ECT2 (epithelial cell transforming 2)
- PLSCR1 (phospholipid scramblase 1)
- PGAP1 (post-GPI attachment to proteins inositol deacylase 1)
- VCL (vinculin)
- PHLDA1 (pleckstrin homology like domain family A member 1)
- KHDRBS1 (KH RNA binding domain containing, signal transduction associated 1)
- BABAM2 (BRISC and BRCA1 A complex member 2)
- ANLN (anillin, actin binding protein)
- MT1X (metallothionein 1X)
- MAP3K2 (mitogen-activated protein kinase kinase kinase 2)
- ZC3HAV1 (zinc finger CCCH-type containing, antiviral 1)
- TPX2 (TPX2 microtubule nucleation factor)
- IFIT3 (interferon induced protein with tetratricopeptide repeats 3)
- LRPPRC (leucine rich pentatricopeptide repeat containing)
- NSD2 (nuclear receptor binding SET domain protein 2)
- TFB1M (transcription factor B1, mitochondrial)
- STAT1 (signal transducer and activator of transcription 1)
- PAN3 (poly(A) specific ribonuclease subunit PAN3)
- POTEF (POTE ankyrin domain family member F)
- KIF14 (kinesin family member 14)
- KCMF1 (potassium channel modulatory factor 1)
- ZMIZ2 (zinc finger MIZ-type containing 2)
- SRSF11 (serine and arginine rich splicing factor 11)
- TAPBP (TAP binding protein)
- LUC7L3 (LUC7 like 3 pre-mRNA splicing factor)
- UACA (uveal autoantigen with coiled-coil domains and ankyrin repeats)
- YBX1 (Y-box binding protein 1)
- ALDH7A1 (aldehyde dehydrogenase 7 family member A1)
- TIMP2 (TIMP metallopeptidase inhibitor 2)
- ASPM (assembly factor for spindle microtubules)
- HMGB1 (high mobility group box 1)
- STRN3 (striatin 3)
- SREK1 (splicing regulatory glutamic acid and lysine rich protein 1)
- PFN1 (profilin 1)
- CKAP2 (cytoskeleton associated protein 2)
- TRA2A (transformer 2 alpha homolog)
- CENPE (centromere protein E)
- AMBRA1 (autophagy and beclin 1 regulator 1)
- ZFP36L1 (ZFP36 like 1 zinc finger CCCH-type)
- POU2F1 (POU class 2 homeobox 1)
- RTN4 (reticulon 4)
- HELZ2 (helicase with zinc finger 2)
- UHRF2 (ubiquitin like with PHD and ring finger domains 2)
- BCKDHB (branched chain keto acid dehydrogenase E1 subunit beta)
- HMGB2 (high mobility group box 2)
- SPRY4 (sprouty RTK signaling antagonist 4)
- PHLDB2 (pleckstrin homology like domain family B member 2)
- SAMHD1 (SAM and HD domain containing deoxynucleoside triphosphate triphosphohydrolase 1)
- MTF2 (metal response element binding transcription factor 2)
- OAS2 (2'-5'-oligoadenylate synthetase 2)
- ATP5F1B (ATP synthase F1 subunit beta)
- MYADM (myeloid associated differentiation marker)
- PRRC2B (proline rich coiled-coil 2B)
- EXOC4 (exocyst complex component 4)
- HJURP (Holliday junction recognition protein)
- ZMYM2 (zinc finger MYM-type containing 2)

Gene set: Gemcitabine_MIA PaCa-2
Gemcitabine perturbation in MIA PaCa-2 cell line (Tahoe Therapeutics)
